USP48
Homo sapiens, Harmonizome dataset CM4AI KOLF21J CRISPRi Gene Perturbation Atlas

ubiquitin specific peptidase 48. This gene encodes a protein containing domains that associate it with the peptidase family C19, also known as family 2 of ubiquitin carboxyl-terminal hydrolases. Family members function as deubiquitinating enzymes, recognizing and hydrolyzing the peptide bond at the C-terminal glycine of ubiquitin. Enzymes in peptidase family C19 are involved in the processing of poly-ubiquitin precursors as well as that of ubiquitinated proteins. Alternate transcriptional splice variants, encoding different isoforms, have been characterized. [provided by RefSeq, Jul 2008] (NCBI Entrez Gene Database, 84196)

Set type: gene perturbation
Association: gene-gene perturbation associations by differential expression of gene A following perturbation of gene B
Measurement: gene expression by RNA-seq

Increased expression (283):
CFHR3, TMEM176B, FGL2, CD160, HGD, HES7, OR2B6, AZGP1, IL5RA, CLEC19A, APLN, SKOR1, CABP4, PRICKLE4, THAP10, TMPRSS11F, RNF17, ZACN, FGF21, MAP3K7CL, PROKR1, CHRND, VWA5B2, NPPC, RAI2,
BSND, OR2AG1, GJB1, PAX5, CRIP1, SYCE3, FOXJ1, MYO16, LGALS4, MRC1, C2orf78, FAM181B, TNFSF4, PRDM1, ZNF804B, TTLL2, RGPD1, RPL3L, SLC22A13, CSMD3, CEP295NL, PBOV1, TAL2, ROBO4, BRINP2,
TRPV6, TRPV5, BSX, GNAT1, OR6J1, CIROZ, VN1R5, FRG2C, PKD2L1, IFIT1B, HR, MYEOV, WNT16, DOK7, PCP4L1, GCSAM, UGT2B4, RAX2, ZAR1, HBG1, DRC5, NHERF4, H3C14, SMIM31, SERTM2,
DUSP29, HJV, TBXT, TASL, CCN6, PHF24, KCND3, HTR3E, GATA6, SAXO3, ZIC4, CATSPERD, SCN10A, DSG1, CCR6, ZBTB16, IRF5, PCDHB12, PVRIG, MS4A6E, BHLHA9, SLC9A3, LSP1, SDR16C5, PLEK2,
FGFBP2, SAMD15, OOSP1, PGA5, PLB1, CCR8, TMEM179, SPDYC, PIWIL1, NTRK2, LYPD5, PRH2, PAG1, KRT15, PDCD1LG2, CLEC7A, AKNAD1, SLC4A1, ITGB7, SDS, F13B, FOSB, CMPK2, FAM25G, FAM25A,
ANKRD31, TMIGD2, CD177, NCR3, DAW1, LY96, GFI1B, IL40, VWA3B, ENTPD8, SYNE3, THTPA, IRGM, B9D1, CDHR2, OR56A4, OR56A3, HAMP, PRPH, FBP1, KLK2, ZNF843, TEX12, VWA7, ZSCAN4,
APLNR, SERINC4, NLRP1, MEIS1, FXYD3, CACNG3, ZBBX, WNT6, NFE2, TEX26, BCO1, HIGD1C, HIGD1B, SLC17A3, TPH1, GALNTL5, MB, FAM81B, IL23R, SULT2B1, KIF12, CITED1, PTCRA, INSL3, RNF224,
SPTA1, PSMA8, CHAD, RGPD5, TTC36, ITPKA, TNMD, ZNF534, LCP2, OR14A2, OCA2, GOLGA8H, BFSP1, CACNA1G, SMTNL2, CCDC50, CUX2, HPCAL4, ARHGAP40, TMEM126A, SFN, CCDC163, DNM2, SNX6, MRPS25,
C1QTNF4, IFIT3, SLC3A1, PICK1, GPR158, CENPV, TWNK, RAB2B, ZNF626, FBXW4, ZNF507, MGMT, PTGER4, H3C4, MUC19, HAT1, CFAP45, IFIH1, SPAM1, CCDC74B, LTBR, RNF212B, GMPPA, KDR, ZBED4,
LYL1, FAM178B, LILRB3, ABCB1, CPLANE2, TMEM61, SMIM45, PLEKHG5, ANKIB1, VAMP7, XPO4, HUWE1, MEX3D, CABIN1, PEX2, SEC63, PHETA1, ZSCAN18, ERGIC3, LEPROTL1, ARHGAP45, ZFAND2A, ANAPC13, MIGA2, PDE12,
FPGS, INAFM1, CLDN18, LONP1, IFT122, E2F1, DDIT4L, EFHC1, PRP4K, SDHAF3, LRRC8E, NUTF2, EED, MNMIP1, ARGLU1, NIP7, TBC1D5, TRIM17, ZNF79, PAOX, TRABD, SECISBP2, AIMP2, HS3ST3A1, DCP1B,
SYT2, CSNK1G3, KDF1, BAIAP2, PRR7, CUL3, NDUFS1, COX5A

Decreased expression (143):
- DAGLA (diacylglycerol lipase alpha)
- LAT2 (linker for activation of T cells family member 2)
- STPG4 (sperm-tail PG-rich repeat containing 4)
- TP53BP1 (tumor protein p53 binding protein 1)
- ANKFN1 (ankyrin repeat and fibronectin type III domain containing 1)
- USP48 (ubiquitin specific peptidase 48)
- CCDC121 (coiled-coil domain containing 121)
- PCDHB14 (protocadherin beta 14)
- XKRX (XK related X-linked)
- CACNA1F (calcium voltage-gated channel subunit alpha1 F)
- NLRP10 (NLR family pyrin domain containing 10)
- ACTL8 (actin like 8)
- DNAI2 (dynein axonemal intermediate chain 2)
- KLRB1 (killer cell lectin like receptor B1)
- PCDHB13 (protocadherin beta 13)
- ASB9 (ankyrin repeat and SOCS box containing 9)
- TLR3 (toll like receptor 3)
- SYTL5 (synaptotagmin like 5)
- RDH16 (retinol dehydrogenase 16)
- IL16 (interleukin 16)
- KRTAP13-4 (keratin associated protein 13-4)
- WDR93 (WD repeat domain 93)
- OR2A12 (olfactory receptor family 2 subfamily A member 12)
- RNASEL (ribonuclease L)
- CSPG4 (chondroitin sulfate proteoglycan 4)
- PLA2G4B (phospholipase A2 group IVB)
- CYP2C18 (cytochrome P450 family 2 subfamily C member 18)
- CPSF4L (cleavage and polyadenylation specific factor 4 like)
- BTK (Bruton tyrosine kinase)
- SLC6A12 (solute carrier family 6 member 12)
- FAM237B (family with sequence similarity 237 member B)
- PTX3 (pentraxin 3)
- VXN (vexin)
- IFI35 (interferon induced protein 35)
- IGFL3 (IGF like family member 3)
- H3C13 (H3 clustered histone 13)
- WNT4 (Wnt family member 4)
- SPEF2 (sperm flagellar and cilia associated 2)
- NOXO1 (NADPH oxidase organizer 1)
- HLA-DOB (major histocompatibility complex, class II, DO beta)
- CILP2 (cartilage intermediate layer protein 2)
- RTBDN (retbindin)
- LMNTD1 (lamin tail domain containing 1)
- NPFFR1 (neuropeptide FF receptor 1)
- SPDYE6 (speedy/RINGO cell cycle regulator family member E6)
- SPOCD1 (SPOC domain containing 1)
- GUCY2F (guanylate cyclase 2F, retinal)
- WNT3A (Wnt family member 3A)
- SAMD5 (sterile alpha motif domain containing 5)
- F10 (coagulation factor X)
- ADAMTS6 (ADAM metallopeptidase with thrombospondin type 1 motif 6)
- BEST4 (bestrophin 4)
- NOTCH2NLA (notch 2 N-terminal like A)
- MAML2 (mastermind like transcriptional coactivator 2)
- FCSK (fucose kinase)
- KHDRBS3 (KH RNA binding domain containing, signal transduction associated 3)
- DUSP23 (dual specificity phosphatase 23)
- RBM12 (RNA binding motif protein 12)
- YTHDF2 (YTH N6-methyladenosine RNA binding protein F2)
- VEGFC (vascular endothelial growth factor C)
- SLC25A18 (solute carrier family 25 member 18)
- ATXN1 (ataxin 1)
- AK8 (adenylate kinase 8)
- LZTR1 (leucine zipper like post translational regulator 1)
- SLFN12 (schlafen family member 12)
- CSRP2 (cysteine and glycine rich protein 2)
- HSD17B6 (hydroxysteroid 17-beta dehydrogenase 6)
- EFCAB5 (EF-hand calcium binding domain 5)
- GMIP (GEM interacting protein)
- SPATA7 (spermatogenesis associated 7)
- MYH2 (myosin heavy chain 2)
- SYN2 (synapsin II)
- ARHGEF7 (Rho guanine nucleotide exchange factor 7)
- DDX28 (DEAD-box helicase 28)
- PRKG2 (protein kinase cGMP-dependent 2)
- PTCHD4 (patched domain containing 4)
- HSPA2 (heat shock protein family A (Hsp70) member 2)
- NOTCH2 (notch receptor 2)
- MFAP1 (microfibril associated protein 1)
- LIPE (lipase E, hormone sensitive type)
- ANXA6 (annexin A6)
- CHRNA3 (cholinergic receptor nicotinic alpha 3 subunit)
- MKS1 (MKS transition zone complex subunit 1)
- MT1E (metallothionein 1E)
- NACAD (NAC alpha domain containing)
- VSIG10L (V-set and immunoglobulin domain containing 10 like)
- IL1RAPL1 (interleukin 1 receptor accessory protein like 1)
- KCNN2 (potassium calcium-activated channel subfamily N member 2)
- HTR1D (5-hydroxytryptamine receptor 1D)
- FUT2 (fucosyltransferase 2 (H blood group))
- LRRIQ1 (leucine rich repeats and IQ motif containing 1)
- EMILIN2 (elastin microfibril interfacer 2)
- TDRD12 (tudor domain containing 12)
- GPR87 (G protein-coupled receptor 87)
- SLC22A4 (solute carrier family 22 member 4)
- NTMT2 (N-terminal Xaa-Pro-Lys N-methyltransferase 2)
- CORT (cortistatin)
- C1orf53 (chromosome 1 open reading frame 53)
- SPMIP8 (sperm microtubule inner protein 8)
- SERF1A (small EDRK-rich factor 1A)
- SEPTIN3 (septin 3)
- EDF1 (endothelial differentiation related factor 1)
- CACNB4 (calcium voltage-gated channel auxiliary subunit beta 4)
- GTF2H3 (general transcription factor IIH subunit 3)
- TPCN2 (two pore segment channel 2)
- HSPA12B (heat shock protein family A (Hsp70) member 12B)
- CCZ1 (CCZ1 vacuolar protein trafficking and biogenesis associated)
- KLHL32 (kelch like family member 32)
- NALCN (sodium leak channel, non-selective)
- SORBS2 (sorbin and SH3 domain containing 2)
- TMEM79 (transmembrane protein 79)
- EFEMP2 (EGF-like fibulin extracellular matrix protein 2)
- EXOSC10 (exosome component 10)
- RDH12 (retinol dehydrogenase 12)
- ST13 (ST13 Hsp70 interacting protein)
- LTBP3 (latent transforming growth factor beta binding protein 3)
- NECTIN3 (nectin cell adhesion molecule 3)
- TMEM200A (transmembrane protein 200A)
- COPB1 (coat protein complex I subunit beta 1)
- CEP95 (centrosomal protein 95)
- CHDH (choline dehydrogenase)
- UBN1 (ubinuclein 1)
- ZNF224 (zinc finger protein 224)
- CHTOP (chromatin target of PRMT1)
- CYB561 (cytochrome b561)
- TMEM98 (transmembrane protein 98)
- PIGK (phosphatidylinositol glycan anchor biosynthesis class K)
- PPP4R4 (protein phosphatase 4 regulatory subunit 4)
- SPOUT1 (SPOUT domain containing methyltransferase 1)
- PAAF1 (proteasomal ATPase associated factor 1)
- EPHB2 (EPH receptor B2)
- DCTN1 (dynactin subunit 1)
- PSPH (phosphoserine phosphatase)
- RIPK1 (receptor interacting serine/threonine kinase 1)
- KBTBD3 (kelch repeat and BTB domain containing 3)
- FAM171A1 (family with sequence similarity 171 member A1)
- SMAD5 (SMAD family member 5)
- RFWD3 (ring finger and WD repeat domain 3)
- SCPEP1 (serine carboxypeptidase 1)
- PTGES (prostaglandin E synthase)
- ZNF233 (zinc finger protein 233)
- TBL1X (transducin beta like 1 X-linked)
- CDC42SE2 (CDC42 small effector 2)
